# TFAP2C Silencing - siRNA3 human GSE15481 sample 2895

Organism: Homo sapiens
Source: Enrichr library Single Gene Perturbations from GEO
Set type: genes differentially expressed after knockdown, knockout, mutation or overexpression of the named gene

Up-regulated or higher (320):
ME1, GIMAP2, TUFT1, PIAS3, ID4, RHCG, LRRC61, CALCR, NOD2, PLIN3, ADAM2, ZNF680, GEM, CCL2, HMCN1, ARMCX2, EXOC2, PLIN2, DNER, SGK1, RNF183, RHOBTB1, ZNF652, BIRC3, TFF3,
LAMB3, ST3GAL5, ZNF117, RASGRP1, CPE, PGR, EGLN3, HCG4, HCP5, CFB, NFIL3, EPHX1, PNRC1, HLA-DRB1, HLA-E, RDH14, GJB2, INHBA, STYK1, TYRP1, SAA4, GDI1, HLA-DRB3, TEX19, IGFBP5,
GANAB, MAP3K8, ZDHHC16, ALDH3A1, CLIP4, DDIT4, KLHDC7B, S100A8, EMC6, HMOX1, C2CD4A, MX2, PTGS2, SGMS1, ELMO3, GFPT2, IKBKE, TMPRSS11E, HMGN2P46, ZNF682, FAM114A1, HLA-F, PSMB8, WFDC21P, NAMPT,
PDZK1IP1, SCCPDH, ENO2, LACTB, POR, SULF1, TCIM, UBE2E2, CCL20, TMEM45A, ATXN7L3B, CXCL8, EGF, PLAT, KLRC1, TNFRSF11B, GYS1, LOC100510495, TFPI, H2BC4, TUBB2A, BTN3A2, H2BC21, CHI3L2, THBD,
BPIFA1, WSB1, CMKLR2, MAFB, IFI44, GALNT4, GSTZ1, PMAIP1, SYT1, SERPINA1, GRB14, BDKRB2, SLFN5, SALL2, DHX57, ZNF808, TAGLN, ASZ1, LOC100506979, HSH2D, ZP3, BID, CD55, PRSS2, GBA1LP,
PGM1, GDPD1, MXI1, BTN3A3, FHL1, TLE5, FCRLB, RAG2, TMEM117, GK, VOPP1, H2AC19, HLA-B, ZNF702P, ZBP1, FGF13, SLC31A2, CXCL10, TAGLN2, THEMIS2, LOC100507153, GASK1B, AKR1D1, BPIFB1, TUBA4A,
TNFSF10, TM9SF4, PMS2P9, EEF1A2, LCN2, LOC644135, UGT1A4, ANGPTL4, JUN, ODC1, PI3, UGT1A10, SLPI, HLA-DRA, ARRDC3, EHF, FOXD1, FKBP11, PIR, PLOD2, TRIM37, CCDC144BP, DSPP, MED11, PEX11A,
AHSA1, PIM1, WIF1, CGN, SAA2, RIT1, GCLM, TNFAIP3, CCDC196, RBL2, ZBED10P, KCNG2, PRDX4, SLC12A8, NLRC5, RAD23A, SDR16C5, CDH26, CYP1B1, PAXIP1-DT, LYN, IL6, CRYZ, EXOC3-AS1, C6orf141,
COXFA4L3, C1R, KRT6A, VNN3P, G3BP2, LRP12, WIPI1, GTPBP2, ZC3H12A, ID2B, SMYD3, TMTC2, GOLGA2, ORM1, TNFAIP6, TRIB2, ANKRD36B, MLYCD, PAPSS2, ZNF616, H2BC5, HLA-C, PRTFDC1, NOL3, OGFR,
SERPINA3, TOP6BL, CEBPB, ASCL1, HLA-DRB5, LOC100288781, BAIAP2L1, IL17C, SPRR3, CASP7, OSMR, GUCY1B1, CAB39L, RUBCNL, SPAG4, TMEM37, DEFB4A, TMEM9, ZNF512B, ITGB8, SHFL, S100A9, MED24, FOSL2, BMPER,
IGFBP3, HLA-G, GBP3, UPK3B, ID1, ZNF267, CTSD, ERO1A, ITGA5, CHIAP2, MORN2, C11orf96, KYNU, CFAP36, GJA1, CKB, P4HB, CCL3, FBP1, CXCL1, C1S, BPGM, CDR1, PTGR1, ARL14,
CRABP2, ASH1L-AS1, PFKFB3, HLA-J, LOC100190986, ORM2, OPN3, PDK4, PTGR2, RAB9A, UGT1A6, ADGRF4, MARCKS, PLD1, KRTCAP3, RAB24, MALL, IFNGR1, GLRA3, HILPDA, GK3, C3, PALM3, IGSF1, STEAP1,
RARRES2, DENND5A, RIN2, ADM, RABAC1, FOS, ST8SIA4, TET2, PHTF1, NME4, SAT1, SELENOM, TNFRSF21, STX12, BEX2, TPM3P9, PAM, CYP1A1, KRT6B, DUSP2

Down-regulated or lower (280):
UBE2T, CILK1, MRPL13, PTBP2, BUB3, H2AZ2, NEK2, IER5L, ZNF185, PDZK1, LNCAROD, LXN, NOB1, EPS8, HS6ST2, KIF18A, EGR3, CLIC3, KIF18B, CLCA3P, CENPU, RFC4, ZNF367, MGLL, FLNB,
BAMBI, CKS2, MSMB, SERTAD4, DIO1, TTK, CCNG1, MCF2L2, SACK1D, CENPE, DOK7, CELSR2, EFHD1, SHISA2, NELFE, LMNB1, PLAAT4, SGO2, ST6GALNAC2, LOC100506128, PPIL3, DCPH1, CRPPA-AS1, KRT8, CLCA2,
NCAPG, RACGAP1, DHRS2, CCNA2, MYB, CENPQ, APOD, PTTG1, HNRNPF, CEP55, CKS1B, S100A2, KIF14, C9orf152, CENPF, CBR3, PBX1, LCLAT1, ABCG2, TRIP13, S100A7, ZNF706, LOC284950, C5orf34, ELOVL7,
KMT5A, CDK1, SGK3, SHC4, FREM2, HEY2, DLX1, NUDT1, TENT5C, ARHGAP11A, HSPA4L, DDIAS, MAD2L1, ALDH1A3, PPT1, DKK1, CRCT1, ZNF296, ZBTB2, MEST, ELAPOR1, STMN3, LINGO1, NUF2, AKR1B10,
TMPO, ASPM, KIF22, SYTL5, PLS1, HSPA2, GNPNAT1, LOC100505937, KIF11, FRMD6, FABP5, UBE2QL1, SOCS5, KIF15, CEACAM6, SH3BGRL, TPX2, PLEKHF2, CDC20, RHPN2, PCP4, LOC374443, PREX1, NEURL1B, GSTM3,
LOC642426, EOLA2, CD24, B3GALNT1, GDPD3, MRPL34, HAUS1, POLE2, S1PR3, CA2, C12orf57, DNA2, ADIRF, SLC7A5, SKA3, DEPDC1B, KIF4A, RUMY4, MRPS35, HMGN5, CCDC83, CDC14C, CD109, KRT23, RAD54B,
INHBB, SYDE2, UGDH, DCXR, TGFBI, GALNT6, TFAP2C, FAR1, GMNN, ZFP36L2, BRI3BP, CCNB1, RAD51AP1, LRRN1, SPIN4, WEE1, TUBA1A, CDC42EP5, ACSL1, AGR3, CDKN3, AFAP1, KNSTRN, OIP5, TRIAP1,
CENPW, SLC22A5, CRYBG1, BCAS3, KRTDAP, SMC2, C4orf46, S100A16, CKLF, DEGS1, SCD, RAB27B, DLEU2, PKIB, MT1H, BRIX1, VRK1, PP14571, RPA3, KIF20B, CAMK2N1, CEBPA, GEN1, ZMAT3, H19,
DPYSL2, TBCCD1, TOB1, SLC1A1, ABCC2, NMD3, APOBEC3B, CENPA, HSD17B11, CALML5, UBE2C, TMEM109, ZNF750, KRT81, ANXA3, KCNN4, RRM2B, CKAP2L, ERI1, LIPG, IFNL3, SPDEF, SNRPD2, MIX23, KIF23,
FXYD3, NET1, CXCR4, ZNF703, SMPDL3A, PRC1, KIF20A, PBK, SLC16A2, SLC35A1, DBF4, ANLN, LINC00592, LOC100509764, DHRS3, BCAR3, VAV3, MT1HL1, HPGD, TRIM58, PLAAT3, S100A14, SLC16A4, SDHAF3, RFPL1S,
SLC38A1, TMEM232, SMIM14, IDI1, LASP1, DLGAP5, TCHH, RDX, KRT18, LOC100505759, RAB30, P2RY2, FLNA, MT2A, RFC5, IFNL2, KLK6, ASS1, ZNF850, AKAP9, PSRC1, BCO1, SPC25, CCND1, GAN,
SYNPO2, ITPRID2, LY6E, CXCL12, GSTM4

Study: GSE15481
